Organism: Homo sapiens
Source: Enrichr library LINCS L1000 Chem Pert
Set type: genes differentially expressed after treatment with a drug or compound
Resource: https://clue.io/

Up-regulated or higher (86):
- ABL1 (ABL proto-oncogene 1, non-receptor tyrosine kinase)
- AKR7A2 (aldo-keto reductase family 7 member A2)
- ALAD (aminolevulinate dehydratase)
- AMT (aminomethyltransferase)
- AMZ2 (archaelysin family metallopeptidase 2)
- ANKRA2 (ankyrin repeat family A member 2)
- ANKRD12 (ankyrin repeat domain 12)
- APBB2 (amyloid beta precursor protein binding family B member 2)
- APMAP (adipocyte plasma membrane associated protein)
- ARHGAP28 (Rho GTPase activating protein 28)
- BATF (basic leucine zipper ATF-like transcription factor)
- BCL7C (BAF chromatin remodeling complex subunit BCL7C)
- C2orf68 (chromosome 2 open reading frame 68)
- CAPN10 (calpain 10)
- CAPN9 (calpain 9)
- CAPZA2 (capping actin protein of muscle Z-line subunit alpha 2)
- CBFA2T2 (CBFA2/RUNX1 partner transcriptional co-repressor 2)
- CCDC22 (CCC complex scaffolding subunit CCDC22)
- CCND2 (cyclin D2)
- CD40 (CD40 molecule)
- CEP104 (centrosomal protein 104)
- CFH (complement factor H)
- CHCHD7 (coiled-coil-helix-coiled-coil-helix domain containing 7)
- CHRDL1 (chordin like 1)
- CHRND (cholinergic receptor nicotinic delta subunit)
- CIZ1 (CDKN1A interacting zinc finger protein 1)
- CLCN7 (Cl-/H+ antiporter 7)
- CLPX (caseinolytic mitochondrial matrix peptidase chaperone subunit X)
- CLTA (clathrin light chain A)
- COL1A1 (collagen type I alpha 1 chain)
- COL6A3 (collagen type VI alpha 3 chain)
- CRISP1 (cysteine rich secretory protein 1)
- CSF2RA (colony stimulating factor 2 receptor subunit alpha)
- CTAGE11P (CTAGE family member 11, pseudogene)
- CXCL5 (C-X-C motif chemokine ligand 5)
- CYBB (cytochrome b-245 beta chain)
- DLG4 (discs large MAGUK scaffold protein 4)
- DLGAP1 (DLG associated protein 1)
- DLGAP2 (DLG associated protein 2)
- DLGAP4 (DLG associated protein 4)
- DPM2 (dolichyl-phosphate mannosyltransferase subunit 2, regulatory)
- DYSF (dysferlin)
- EI24 (EI24 autophagy associated transmembrane protein)
- ELF5 (E74 like ETS transcription factor 5)
- ELP4 (elongator acetyltransferase complex subunit 4)
- EMG1 (EMG1 N1-specific pseudouridine methyltransferase)
- EP400 (E1A binding protein p400)
- EPS8L1 (EPS8 signaling adaptor L1)
- ETV2 (ETS variant transcription factor 2)
- EZR (ezrin)
- FAH (fumarylacetoacetate hydrolase)
- FRS2 (fibroblast growth factor receptor substrate 2)
- FZD9 (frizzled class receptor 9)
- GHR (growth hormone receptor)
- GNB5 (G protein subunit beta 5)
- GOLGA1 (golgin A1)
- GOLGB1 (golgin B1)
- GPER1 (G protein-coupled estrogen receptor 1)
- HIGD1B (HIG1 hypoxia inducible domain family member 1B)
- HIGD2A (HIG1 hypoxia inducible domain family member 2A)
- HLA-DRA (major histocompatibility complex, class II, DR alpha)
- HLA-F-AS1 (HLA-F antisense RNA 1)
- HMOX2 (heme oxygenase 2)
- INF2 (inverted formin 2)
- ITGB1 (integrin subunit beta 1)
- KANSL1L (KAT8 regulatory NSL complex subunit 1 like)
- MAP3K11 (mitogen-activated protein kinase kinase kinase 11)
- MPIG6B (megakaryocyte and platelet inhibitory receptor G6b)
- NOX4 (NADPH oxidase 4)
- NTRK2 (neurotrophic receptor tyrosine kinase 2)
- OTUB1 (OTU deubiquitinase, ubiquitin aldehyde binding 1)
- PNP (purine nucleoside phosphorylase)
- PPP1R7 (protein phosphatase 1 regulatory subunit 7)
- PTGDR (prostaglandin D2 receptor)
- PTK2B (protein tyrosine kinase 2 beta)
- PTPN12 (protein tyrosine phosphatase non-receptor type 12)
- SPDEF (SAM pointed domain containing ETS transcription factor)
- SPP1 (secreted phosphoprotein 1)
- SRCAP (Snf2 related CREBBP activator protein)
- TAF1A (TATA-box binding protein associated factor, RNA polymerase I subunit A)
- TAF4 (TATA-box binding protein associated factor 4)
- TMEM230 (transmembrane protein 230)
- TRIM13 (tripartite motif containing 13)
- VCAM1 (vascular cell adhesion molecule 1)
- XK (X-linked Kx blood group antigen, Kell and VPS13A binding protein)
- ZNF91 (zinc finger protein 91)

Down-regulated or lower (108):
ABCA4, ABHD17A, ADAM12, ADAMTS9, ADCY2, ADGRE3, AKT1, AKTIP, ALX3, AMD1, ANAPC5, AP2B1, AP3D1, APEH, AQP1, ARHGAP32, ARHGAP33, ARL1, ATG4B, ATP1A1, ATP2C1, ATP6V1D, BCKDK, BCL10, BCL2L10,
BCL6, CACNG1, CASK, CBS, CCNH, CD6, CDC42EP2, CDKN2D, CEP57, CEP83, CISD1, CLDN7, COL10A1, COL16A1, COMT, CRIPT, CYP1A1, DGKA, DIRAS3, DPP6, DUSP26, DVL2, EED, EFHC1, EFHD1,
EIF3M, EIF4EBP1, EPRS1, ETF1, FAM149B1, FAM50A, FKBP1A, FLNB, FOLH1, FPGT, FTCD, FYN, GATA3, GBP1, GPATCH1, GPD2, GPR161, GPX7, GRIA3, GRM4, GYS1, H2AC4, H2AC6, H3C11, HBB,
IARS2, IKBKE, KIF14, KNG1, MACF1, MRPL19, MTCL1, MVB12B, MYBL2, NALF1, NIPSNAP1, NRP1, PPP1CA, PUF60, RAB5IF, RFX5, SGF29, SH3BP5, SHB, SMNDC1, TACC2, TCERG1, THAP11, TMEM242, TMEM267,
TPD52L2, TRAM2, TRAPPC6A, UBE3C, URI1, UTP25, XBP1, YRDC

Gene set: CPC006 HCC515 24H-bi 2536-10.0
